Organism: Homo sapiens
Source: CM4AI KOLF21J CRISPRi Gene Perturbation Atlas, Harmonizome

Up-regulated genes (283):
WNT16, ASPH, DLK1, IDO2, POMC, RAB7B, TTLL12, ZNF436, TERB1, PSD4, WFDC10A, NKD2, GOLGA7B, SPOCD1, CD101, HIC1, BTLA, SPMIP8, DACT2, KCNJ9, ASB12, POP5, AGXT2, TMEM88, TICAM1,
ADGB, COXFA4L2, ACVRL1, ARL13A, KCNK15, INPP4B, TBC1D3L, OR52H1, APP, SLC39A5, ARHGAP40, ARR3, CD22, OR52P1, CLVS1, SIGLEC15, IDH2, ITIH3, VGLL3, GPRC5D, MYRF, SAMD7, RIN1, UTP14A, KLRC1,
NWD1, RPGRIP1, KCNJ8, CA5A, LIN37, CYP2E1, PRH2, TMEM132D, AP1G2, RAPGEF1, STAT1, CLEC7A, PLAAT2, GOLGA8K, PRRT4, C5AR1, PRH1-TAS2R14, CDH19, INHA, GABRR3, ASB18, FAM221B, ADGRE3, PSORS1C2, ATP7A,
CPLX4, FOXA2, TBC1D10C, LRRC15, ACHE, SLC6A19, DUSP15, PRR23A, SSUH2, PLA2G2A, GABBR2, LCP1, MEIS2, C1QTNF1, FAM24B, ART1, GPRASP3, MAGEA4, DIRAS2, ACSM1, TMEM40, GPR55, TTLL8, GET4, ELOA2,
C9, MID2, KCNH1, VWA3A, PTK6, MYPN, ZNF766, IRF2BPL, UNC45B, LAIR1, TMEM132E, DSPP, OR2B6, CFAP141, ASPM, GJA5, NTN5, MMRN2, PKHD1L1, TARS1, OR2A14, MDGA1, FOXG1, CYP26B1, EPHB3,
TMEM131, SLC22A10, FNDC8, SPNS2, TSPAN31, DAPL1, NCSTN, NYX, EPX, SERPINB3, SNX13, SULT1A3, STOML1, UCN, QRICH2, NLRP1, KLF2, AQP8, TRMT1, LOC124900192, SLC22A9, HAAO, PNMA8B, CATSPERH, NWD2,
GATA1, SLC22A13, SOX6, OTUB1, TTC36, SLC51B, CASP14, LRP1, VMO1, PHLDA2, IL19, LCP2, MUC20, HJV, GSTM2, SUPT20HL1, NHLRC1, FAM9B, CDK1, BRINP3, PLCB1, ZNF35, SSBP3, PCDH19, HLA-DPA1,
ITIH2, DHRS2, AMN, NLRP14, ANKRD40CL, IBSP, SH2D7, RAB27A, IRF4, PLN, IRF8, KLF5, CEMP1, DDTL, TPGS2, KDM2B, CCNA1, CD177, MUC6, LCN2, ANO3, SUN2, WNT3A, AK8, TRPA1,
ASGR2, LOC124903233, CRYGC, MUSK, LGR5, RASA4B, CCR9, IL16, TNFSF10, NUP107, TEX46, TBX6, C5AR2, EBF1, APLN, RBBP8NL, RIBC1, CAPN11, LRRC38, SPMAP1, PCDHB14, HRG, DIP2C, RNF39, HLA-DOB,
ZBTB7C, TLR5, EGFL8, FRMPD1, ANKRD63, BMP5, SYN2, SPINK8, CCL5, CHMP4C, NPNT, TMEM86B, CDCA8, PREP, GSTT2B, OPRK1, PGBD4, MYOM2, MEOX1, DGCR6, PDZRN4, NXPH4, SPATA16, SPATA9, PAX7,
LRRC63, HCRTR1, CLDN2, FUT3, GJA4, CCDC159, CTSO, CNDP1, CD19, CLCN6, MLIP, ZNF502, TIGD3, PDE7B, TUT7, MCHR2, VWC2L, TMEM196, ADGRA1, RPL3L, TDRD1, ERICH3, CHRNA9, MAP3K19, FOXP3,
LOC107986837, GABRG1, HCFC2, DPRX, BHLHA15, ACTG2, CALY, OLIG2

Silenced gene: FKBP5
